Set: GSE149468 Fasting-8Hrs Mm Brainstem
Species: Homo sapiens
Database: Enrichr library Diabetes Perturbations GEO 2022
Study: GSE149468
Set type: genes differentially expressed in disease samples or models against controls
Resource: https://appyters.maayanlab.cloud/#/Gene_Expression_T2D_Signatures

Up-regulated or higher (181):
ACSBG2, ACSM3, AGER, ALOX15, ALPI, ANGPTL8, ANKRD61, ANXA9, APOA1, APOA4, APOB, APOC2, AQP1, ARHGAP40, ARHGEF33, ARL13A, ATP2A1, BARHL2, BCL2L15, BDKRB1, BEST3, BTN1A1, C1QL4, CABP2, CALCOCO2,
CALML4, CBLN3, CCNB1, CD28, CDC50B, CDHR5, CDKN2B, CFD, CGA, CKM, CLDN2, CLDN3, CLIC6, CNPY1, CORT, CRHR2, CRTAM, CXCL1, CXCR6, CYP19A1, CYP27B1, DNAJC22, DSP, EDN2, EIF4EBP3,
EMX2, EN2, F5, FABP2, FABP4, FAT2, FBP2, FGF17, FGF23, FLG, FOLR1, FPR1, FSCN2, GABRA6, GABRD, GABRR1, GCKR, GDF1, GNAT2, HCAR2, HES3, HGD, HOXB9, HSD17B1, IGFN1,
IL2, IL20RB, KBTBD12, KCNE2, KCNJ13, KCNQ1, KISS1, KL, KLK13, KRT18, KRT20, KRT27, KRT73, KRT8, LEAP2, LEFTY2, LRRD1, LTBP2, LTF, LY6D, MCOLN3, MFRP, MISP, MS4A15, MTFR2,
MTNR1A, MUC13, MUCL1, MXD3, MYBPC3, MYH13, MYH3, MYH4, MYL1, MYO5C, NPC1L1, NRGN, NRK, OBP2B, OCA2, OTX2, P2RY4, PCP2, PCSK9, PIGR, PITX3, PLEKHS1, PNLIP, POMC, POU4F3,
PPP1R17, PRAP1, PRELID2, PRL, PRR32, PTH2, PYHIN1, RAB20, RBM47, RBP7, REG3G, RGS14, RNF222, S100A8, S100A9, SAP25, SATB2, SCNN1B, SH2D1A, SIM2, SIX3, SLC28A1, SLC39A4, SLC39A5, SLC4A5,
SLC5A2, SLC6A3, SMIM22, SOHLH1, SOST, SOSTDC1, SOX14, SP5, SPINK1, STEAP1, SVOPL, SYCP1, TBATA, TCF7L2, TFAP2D, TFAP2E, TMEM265, TMEM71, TMPRSS11A, TNFRSF9, TNNC2, TNS4, TRIM10, TRPV4, TTR,
VIPR1, VSX1, VWDE, WFDC2, ZBBX, ZG16

Down-regulated or lower (165):
THAP8, AQP7, PODNL1, MMP13, NMUR1, CCRL2, ADAM28, CD244, PPEF2, CNTD1, BMP8A, OTOP1, DRD3, FOXB2, GLIS1, ESM1, CCR1, TICRR, IL31RA, CNFN, AOAH, USP51, SPATA45, LMOD2, LY6G6C,
GLRA1, CCDC188, SLC35G3, LAT, SERPINB5, CD3G, FCRLB, C7, PRSS16, XKR5, ARHGAP28, PKP1, FOXI2, OTOGL, ITIH4, NR1H4, GLIPR1, UNC5CL, RNASE10, PSAPL1, PLSCR5, SACK1E, KLHL38, PRSS56, CER1,
AADAT, HNF1B, S100A5, GATA4, UGT2A1, SLC67A2, SIX1, HSPA1B, CAPN11, PRSS57, CLNK, KLHL10, TFAP2C, LVRN, PLEKHG6, NLRC3, NPFFR2, TMEM156, KBTBD13, MS4A3, CES5A, ADAMTS12, PRSS22, SLC14A2, SCUBE2,
UPK3A, BPIFB4, RTN4RL2, PKD1L1, CLRN2, TRIM55, MAEL, IDO1, TNFSF8, SEC14L3, HPSE2, SCGB1C1, PRDM12, UBASH3A, PRRX2, PAX1, ESR2, SYNGR4, PPBP, GPX6, CFHR1, CLDND2, POU2F3, GNGT1, DERL3,
GPRC5A, PET117, CPB2, STYX, KRT15, SDF2L1, DPYS, BATF, MYF6, KRT71, CPS1, SLC45A2, SNAI2, CHAD, SNX31, PCDHA8, PTPN7, LHX6, RSPH6A, VMO1, MYBPH, C1QTNF7, BATF2, PSRC1, PKHD1L1,
ATP6V1C2, MOV10L1, RFX8, VSIG4, ULBP1, DDX43, PROP1, SPO11, PRDM13, AQP5, TMC1, LBX2, PLET1, ACKR2, ADGB, SPATA20, BGLAP, GPR152, MS4A4A, SPRR1A, LIN28A, MYOT, FBXO43, DKK1, TGM4,
AKAP14, CD247, DTHD1, ZSCAN5B, UMODL1, TMEM95, HSD11B2, OTOP3, SSTR4, SPAG17, ACSM4, KRT78, TDRD1, HEPHL1, IL7
